# BRD-K76595177_1-[2-(2,5-dimethylphenoxy)ethyl]-1H-indole-3-carboxylic acid_PC3_24.0_h_10.0_um

Organism: Homo sapiens
Source: Harmonizome dataset LINCS L1000 CMAP Signatures of Differentially Expressed Genes for Small Molecules
Set type: small molecule perturbation
Association: gene-small molecule associations by differential expression of gene following small molecule perturbation
Measurement: gene expression by L1000 assay

Increased expression (23):
1060P11.3, ACP3, BID, CD55, CLIC4, COCH, CYP1B1, FPGS, GABRE, GAS1, HMOX1, IGFBP5, IL1B, KAZN, KLF4, MAPT, MSMB, NKX3-1, NPY1R, RTN2, STK26, TNS1, TUBB2A

Decreased expression (12):
FABP7, FXYD5, ID3, LAPTM4B, FEZ1, DHRS2, IFIT1, HTRA1, NRP1, POSTN, SKP1, MBP
